Gene set: GSE218580 1 V 4 FENTANYL MOUSE
Species: Mus musculus
Database: Enrichr library RummaGEO DrugPerturbations 2025
Study: GSE218580
Set type: genes differentially expressed after treatment with a drug or compound
Resource: https://rummageo.com/

Up-regulated or higher (837):
Pnck, Ppp2r2b, Lhfpl5, Pck2, Fgf11, Ssbp2, Copb2, Ankrd34a, Zbtb11, Fam185a, Pithd1, Triqk, Brd9, Reep2, Atxn10, Tro, Ppp1r3f, Rraga, Nop56, Necap1, Pgrmc2, Faim2, Cptp, Serpinf1, Ankrd34b,
Khdrbs2, Frs3, Dnajb4, Rnft2, Pls3, Sdha, Mllt11, Got1, ZNG1A, Gabra5, Wipf2, Gdi1, Dhodh, Inpp5f, Pou6f1, Atp6v1g2, Best1, Pnma8b, Aff3, Slc18a1, Shank1, Ankrd55, Metap1, Atp6ap2, Mrm1,
Dhcr24, Cd99l2, Usp22, Ctxn2, Smg6, Klhl22, Scn2b, Grhpr, Trappc14, Fahd1, Pfn2, Ppif, Armcx1, Dnm1, Ap2a2, Gtpbp8, Ngb, Adprh, Slc45a1, Fkbp4, Anxa7, Fxr2, Cgref1, Pot1a, Calb2,
Plxnc1, Grin1, Sez6l2, Kcnh8, Ankrd13d, Man1a, Slc25a4, Nrg3, Chga, Scg2, Hcn4, Mul1, Slit2, CKMT1B, Klhl1, Gprasp1, Fsd1, C2cd5, Crh, Apba1, Sostdc1, Caskin1, Pcdh19, Dzank1, Mmachc,
Cdip1, Ptprm, Dnah1, Gtpbp2, Syt10, Usp11, Lingo2, Glg1, Usp20, Rab3a, Nicn1, Plcg1, Pcdh17, Tmem59l, Dgcr2, Gaa, Atp6v1c1, Gps1, Farsb, Inpp5j, Lrsam1, Cdk13, Snrpn, fh, Cdh8,
Pcyt2, Vsnl1, Fxyd6, Anapc2, Podxl2, Hars1, Tram1l1, Iscu, Nelfcd, Cpne7, Doc2a, Ahi1, Tub, Slc27a2, Nckipsd, Iqcb1, Dlx2, Tcaf1, Tspan33, Agbl4, Cysrt1, Nmnat2, Hcfc1, Abcf3, Dynll2,
Mcf2, Tacr3, Rab9b, Got2, Rad23b, Psmd12, C2cd4c, Cdadc1, Slc32a1, Nol6, Pafah1b3, Rsph9, Ifitm10, Gtf2ird2, Itga3, Clvs2, Loricrin, Lrpprc, Baiap3, Cntnap2, Sall2, Phospho1, Mypop, Rac3, Coq3,
Haghl, Cbr1, Syngr3, Hspa8, Lhx6, Cct7, Ap2m1, Stmn3, Nap1l4, Hsph1, Mthfsd, Hexim2, Slc25a25, Psmd5, Efna5, Limk1, Matcap2, Fam161b, Usp14, Frmpd3, Tenm2, Atp5f1a, Cstf3, Tuba1b, Trim32,
Wdr25, Ap3m2, Mpped1, Gba2, Slc12a5, Gprin2, Fam131c, Mtmr7, Peli3, Ehbp1, Uqcc1, Pbx3, Slc35f4, Grem2, Ddx1, Bcs1l, Rhov, Sult4a1, Resp18, Dcaf5, Tmem130, Spock2, Tm2d3, Rxfp3, Rims3,
Exoc8, Ppid, Dlk1, Pcdh18, Wdr11, Izumo4, Fgf13, Grhl3, Prkacb, Dcc, Napg, Mfn2, Retreg2, Smarca1, Bean1, Dcaf8, Nynrin, Cers6, Wdr35, Rasgrf1, Slc22a17, Cbarp, Sv2a, Dnajc12, Rab27b,
Dnajb6, Ocrl, Ptpa, Atp1a3, Pnoc, Blcap, Slc25a38, G6pc3, Prkar1b, Cadm3, Atg9b, Dsel, Mapk8ip2, Lrrc47, Pank4, Atl1, Armcx2, Zscan18, Cnrip1, Cops4, Arhgap36, Maged2, Rragb, Sh3gl2, Cyb5r1,
Htra2, Pde11a, Pcnx4, Syp, Ogdh, Dipk1b, Hdac11, Usp29, Gprasp2, Diras1, Foxp4, Acsf3, Enpp5, Syn1, Pnpo, Ace, Srsf12, Cdh13, Sdr39u1, Magel2, Rusf1, Adra1b, Sdf2, Thnsl1, Rsph4a,
Ergic1, Prkg1, Tspyl4, Mea1, Tpi1, Ube2o, Fto, Entpd6, Rimklb, Top6bl, Sema3e, Itsn1, Kif3a, Arfip2, Ddhd2, Eif4g1, Carmil3, Nrip2, Mta3, Pianp, Gpr22, Pwwp3a, Mark4, Pde1a, Vdac3,
Ubr4, Syn2, N4bp2l1, Atxn7l3, Adamts2, Adam11, Hyou1, Hspd1, Rundc3b, Sds, Slc25a27, Snx32, Il4, Mtch1, Ncs1, Lhx8, Dgkk, Gck, Taf7, Usp15, Fam32a, Gnaz, Drc2, Dpm1, Chid1,
Gap43, Rimkla, Kcnh2, Cnnm1, Cnksr3, Nisch, B4gat1, Scg5, Fam120b, Hsp90aa1, Dync2h1, Kctd8, Rnmt, Ankmy2, Ggta1, Ywhaq, Dctn2, Kifap3, Eri3, Gsk3a, Ggcx, Epb41l4b, Celsr3, Ccdc184, Dpysl5,
Tecr, Amigo2, Zwint, Ap2b1, Smarca2, Flot1, Pacs1, Sgsm1, Kansl3, Pou6f2, Dtd2, Kif3c, Lman2l, Sugp2, Flot2, Pcsk5, Cstpp1, Pnma2, Stx16, Pfkp, Impact, Lhx5, Cend1, Megf6, Snrk,
Usp10, Gpr132, Pcmt1, Sema4a, P2ry1, Gabarapl1, Cib2, Sorcs1, Cct8, Fnbp1l, Klc4, Fbxo22, Ccdc47, Slc1a6, Cfap410, Cys1, Ndn, Fndc10, Tecpr1, Morf4l2, Wasf3, Gabre, Pabpc1l2b, Fam241b, Rab3c,
Psmd1, Nlgn2, Rhof, Tnpo2, Camk2n2, Chd5, Ddx25, Fdps, Nyap1, Zfhx4, Plppr3, Madd, Rprd2, Zfp57, Trappc4, Xpo7, Mast2, Nop58, Arhgap26, Actr1b, Slc4a1ap, Mmab, Snapc3, Atp6v0a1, Fubp1,
Hspa4, Apmap, Mcts2, Gnas, Ipo4, Ebf1, Psmd11, Hs3st5, Dtx1, Tubb2a, Tbc1d22b, Inafm1, Trappc6b, Bbs2, Tmem145, Pja1, Cmtm4, Armc9, Gars1, Mtrf1l, Apeh, Tcf25, Sybu, Copg1, H13,
Pigk, Sncg, Mdh2, Celf6, Kif5c, Atp6v1b2, Mib2, Ica1l, Snap47, C1qbp, Ecel1, Shfl, Peg10, Mars1, Ipp, Chodl, Trpc4ap, Rab35, Chp1, Atp8b2, Tubb4a, Sigmar1, Eid2b, Vat1l, Ebf4,
Mrps5, Lrrc24, Decr2, Stip1, Ptpdc1, Paip2b, Pomgnt2, Trpc7, Trpm2, Ap3s2, Dleu7, Gnl3l, Vps37d, Copg2, Tenm3, Hsf1, Elmo1, Klhl12, Cnpy3, Rab3gap1, Maea, Bscl2, Gabra2, Pde4d, Gnai1, Kif26b,
Atp1b1, Sphk2, Mapre2, Lrrtm1, Btbd10, Npbwr1, Cdkl1, Clcn6, Ctnnd2, Gfod2, Drg2, Chac1, Mboat7, Fam219a, Eef1e1, Mtx2, Emc9, Cyb561, Pcsk1n, Mrgpre, Hapln4, Nkx2-1, Mturn, Cdkl2, Rpn1,
Sorcs3, Pnpla6, Srprb, Tmem8b, Ctnna2, Kidins220, Akap6, Wbp2, Herpud1, Galnt16, Oprk1, Castor2, Cacna1b, Tubb3, Kctd4, Prpf19, Grid1, Adam23, Wdr41, Arl2, Ubqln2, Basp1, Th, Slit3, Syngr1,
Tac2, Map6, Flywch1, Eef1a2, Pgap4, Hap1, Snd1, Myl6b, Hspbp1, Slc25a11, Ubfd1, Zfp512, Usp5, Taf1a, Dnajb2, Gpatch11, Kcnc1, Vstm2l, Hsp90ab1, Actr10, Gabrq, Drc8, Eno2, Rangap1, Fastkd1,
Dync1li1, Aggf1, Trpc6, Gbf1, Hnrnph1, Smim10l2a, Comtd1, Pycr3, Bend6, Plch1, Bmerb1, Cntnap3, Zcchc12, Adarb2, Tspyl2, Cc2d1a, Stxbp1, Ankrd42, Ppip5k1, Gdap1l1, Gabbr1, Spock3, Bbs4, B4galnt4, Mmel1,
Ap1s2, Cfap144, LOC728743, Araf, Tm9sf4, Dvl1, Ywhah, Spryd3, Creg2, Calcr, Gbx2, Plekhb2, Vps41, Smim18, Nrbp1, Prkaca, Ciapin1, Minar2, Pnma3, Gga3, Immt, Ywhag, Tubgcp6, Cobl, Ephb6,
Kif21a, Trhr, Calr, Nrsn2, Idh3b, Sclt1, Isyna1, Crebl2, LOC728392, Pigq, Cbln4, P4ha2, Atp6v1h, Dnaaf8, Pnma8c, Cfap90, Abcc5, Tango2, Grp, Elp3, Dnajc27, Coprs, Uchl1, Vapb, Cdk5,
Hsp90b1, Pfkm, Cited1, Ccar2, Stoml1, Slc2a3, Dennd6b, Lpin2, Crmp1, Mapre3, Rit2, Ccdc92, Dync1i1, B3gat1, Mycbp2, Kat5, Sh2d3c, Gfra2, Acvr1b, Phf1, Fibin, Rhbdd2, Wdr47, Vps28, Glra2,
Nipsnap1, Tsr2, Prps1, Nxpe3, Zer1, Rbfox2, Kcnj9, Ppp1r26, Maged1, Terf2ip, Klc1, Syt17, Tmem150c, Cops5, Tmem229b, Cdh7, Arl10, Ramac, Rpgrip1l, Tprg1l, Armcx4, Irs4, Spats2l, Ap3b2, Rusc1,
Chpf2, Cul7, Tppp3, Cryzl1, Asns, Samm50, Sim2, Magee2, Grm7, Lrrtm4, Megf8, Panx2, Dnaja3, KIAA0408, Oprl1, Pgrmc1, Nnat, Cplane1, Nkiras1, Tlcd3b, Calb1, Igsf8, Gpr101, Zcchc18, Pkm,
Iqcc, Carmil2, Grip1, Slc27a4, Fbxl2, Ttc3, Inpp4a, Rgs10, Pnma8a, Wdr18, Mterf2, Camsap3, Ldb2, Rab26, Sema4f, Magee1, Cmas, Wtap, Lrfn2, Srrt, Rtn1, Susd4, Sucla2, Nap1l5, Zbtb8b,
Cdh18, Rgs7, Acot7, Arhgdig, Gtf2e1, Erich3, L1cam, Ctif, Adss2, Shisa9, Rwdd2a, Mrpl38, Asic1, Wdr6, Rhbdl1, Plxna3, Ccdc28a, Cmip, Dync1li2, Rgs6, Dhx30, Ogfod1, Pdhb, Exoc3, Rell2,
Clstn3, Hdac3, Mical3, Hectd4, Rtl5, Grid2, Cit, Elp2, Hibch, Nfe2l1, Prmt2, Vps13c, Fdft1, Rnd1, Mdh1, Pcid2, Pitpna, Pstk, Lonp2, Grb10, Nap1l2, Abce1, Srsf5, Emc1, Ip6k1,
Trmu, Mgat4c, Zfr2, Trh, Prmt7, Ift52, Cygb, Lonrf2, Fndc9, Brca2, Tle5

Down-regulated or lower (915):
Abhd5, Abi3, Abracl, Acap2, Acer2, Acsl5, Acvrl1, Adam9, Adamts4, Adamts1, Adamtsl4, Adap2, Add3, Adgre1, Adipor2, Ado, Adora1, Adora3, Aebp1, Aen, Afap1l2, Aff1, Aif1, Ak3, Akna,
Aldh1l1, Aldh1l2, Aldh3b1, Alox5ap, Ang, Angel2, Angptl7, Ankfy1, Ankrd13a, Ankrd28, Anln, Ano6, Anxa2, Anxa3, Anxa4, Aopep, Apbb1ip, Apcdd1, Apobr, Apod, Arap1, Arap2, Arfip1, Arhgap17, Arhgap25,
Arhgap29, Arhgap45, Arhgef1, Arpc1b, Dok1, Asb7, Aspa, Aspg, Atf7, Atl3, Atp6v0a2, Atxn7, Axl, B2m, B4galt1, Bak1, Baz1a, Bcas1, Bcl3, Bfsp2, Bhlhe40, Bicc1, Bin2, Birc2, Blnk,
Bmf, Bmi1, Bmp7, Bnip2, Bnip3l, Btk, C1qa, C1qb, C1qc, C1qtnf5, Ca2, Ca4, Ca8, Cacng5, Cacng6, Camk2n1, Capza2, Caskin2, Casp2, Casp8, Casq2, Cavin1, Ccdc122, Ccdc150, Ccdc88a,
Ccdc88b, Ccdc9b, Ccnd1, Ccnd2, Ccng1, Cd14, Cd180, Cd22, Cd33, Cd34, Cd37, Cd48, Cd52, Cd53, Cd5l, Cd63, Cd68, Cd72, Cd82, Cd84, Cd86, Cd9, Cdc42bpg, Cdc42ep1, Cdc42se1,
Cdk6, Cdkn1a, Cdkn1c, Cdsn, Cebpa, Cebpb, Cebpd, Cebpg, Cela1, Cers2, Chd7, Chmp1b, Chrdl1, Chst14, Cilk1, Cimip5, Cish, Cldn11, Cldn5, Clec5a, Clic1, Cln8, Cmtm6, Cmtm7, Cnot6,
Cnot6l, Col11a1, Col11a2, Col16a1, Col20a1, Col9a3, Coq10b, Cox6b2, Cpped1, Cpz, Creb3l2, Creb5, Crk, Cryab, Crybb1, Cryz, Csf1r, Csf3r, Cspg4, Csrp1, Ctdsp2, Ctsa, Ctsd, Ctsh, Ctso,
Ctss, Ctsz, Cttnbp2nl, Cux2, Cx3cr1, Cxcl13, Cxcl14, Cxxc5, Cyba, Cyp39a1, Daam2, Dab1, Dapp1, Dazap2, Dbndd2, Dcx, Dcxr, Ddah2, Ddr1, Ddx21, Dek, Des, Desi1, Dgat2l6, Dhx58,
Dmpk, Dmtf1, Dnm2, Dock2, Dock8, Duoxa1, Dusp11, Dusp16, Dusp7, E2f5, Eda2r, Edem1, Edem2, Efcab14, Efemp1, Egln1, Ei24, Eif4e3, Eif4g2, Elf4, Elk4, Ell2, Elovl1, Emcn, Emid1,
Endou, Eng, Enpp2, Enpp4, Enpp6, Entpd1, Epha2, Ephx1, Epsti1, Erbb3, Erbin, Erg, Erln, Ermn, Esam, Esco1, Ets1, Etv4, Eva1c, Evi2a, F11r, Fa2h, Fah, Fam163b, Fam53b,
Fam89a, Fbxl3, Fbxo4, Fbxo7, Fbxo8, Fcer1g, FCGR1A, Fermt2, Fermt3, Fgd2, Fgfr2, Fgfrl1, Fkbp9, Fli1, Flnc, Flt1, Fmnl3, Folr2, Foxc1, Foxn2, Frem2, Frmd4b, Frmd8, Fstl1, FTL,
Fyb1, Gab1, Gabpa, Gadd45b, Gal3st4, Galnt15, Galnt6, Gatm, Gcnt1, Gdf15, Ggta1, Gimap1, Gimap8, Gjb1, Gjc2, Gjc3, Glmp, Gltp, Glul, Gmnn, Gna12, Gna15, Gnai2, Gng12, Golm1,
Gper1, Gpm6b, Gpr37, Gpr84, Gramd2b, Grn, Gsx2, Gtse1, H3-3B, Hapln2, Havcr2, Hbegf, Hcar2, Hck, Hcls1, Hdac1, Heg1, Hexb, Hey1, Hfe, Hhex, Hhip, Hip1, Hk2, Hlx,
Hmgxb4, Hmox1, Hnrnpf, Hpgds, Hps5, Hr, Hs1bp3, Hvcn1, Hyal1, Icam1, Id2, IFI27L2, Igbp1, Igf1r, Igfbp2, Igfbpl1, Igsf6, Igsf9b, Ikzf1, Il10ra, Il10rb, Il1rap, Il21r, Il33, Il6ra,
Ildr2, Ilk, Inava, Inpp5d, Inppl1, Insc, Irf5, Irf9, Irx6, Itga1, Itga9, Itgam, Itgav, Itgax, Itgb2, Itgb5, Itm2b, Itpr2, Itpr3, Itprid2, Jak2, Jam3, Jchain, Kat2b, Elk3,
Kcnj10, Kcnj8, Kcnk13, Kcnk6, Kcnmb3, Kdelr1, Kdm7a, Khdc4, KIAA0930, Klc3, Klf3, Klf9, Klhl5, Klk8, Krcc1, Kremen1, Krt12, Lacc1, Lag3, Lamp1, Lap3, Laptm5, Lbx2, Lcp2, Ldlrap1,
Leprot, Lgals3bp, Lgals9, Lhfpl2, Limd1, Lims2, Litaf, Lnx2, Lpcat2, Lrp10, Lrrc25, Lrrc57, Lrrc75a, Lrrc8b, Lrrk1, Lsmem1, Lsr, Ltbp1, Ltbr, Luzp2, Ly6g6f, Ly86, Ly9, Lyn, Lysmd3,
Lzic, Maf, Mafb, Maff, Magt1, Maml2, Man2b1, Map4k4, Mapk13, Mapkapk2, Mapkapk3, Mapre1, Marchf8, Matn4, Mbd2, Mcam, Mcl1, Mcur1, Mdm2, Med7, Mef2c, Mertk, Metrn, Mettl6, Mex3c,
Mfap3l, Mfsd1, Mgmt, Mgp, Mical1, Micall2, Midn, Mier1, Mif4gd, Mis18a, Mlana, Mob1a, Mob3b, Mobp, Mocos, Mog, Mospd2, Mpst, Mpzl1, Mrc2, Mrtfa, Msn, Msrb3, Mag, Mtdh,
Mtf2, Mtmr11, Mtus1, Muc2, Myh11, Myo1e, Myo1f, Myo9b, Myrf, Naalad2, Nab1, Naglu, Nagpa, Ncf1, Ncf2, Nckap1, Nckap1l, Nde1, Ndrg1, Ndst1, Nedd1, Nek7, Nek9, Neu4, Neurod2,
Nfam1, Nfatc1, Nfe2l2, Nfib, Nfkbia, Nfkbie, Nherf1, Ninj2, Nkx2-2, Nlrp3, Npc2, Cnp, Npy1r, Nr3c1, Nr5a1, Nras, Nrp2, Ntng2, Nucks1, Nudcd2, Oaf, Olfml1, Olfml3, Olig1, Olig2,
Opalin, Osgin1, Osmr, Ostf1, Otub2, Otud7b, P2rx7, P2ry12, P2ry13, P2ry2, P2ry6, P4ha1, Pabpc1, Pak4, Paqr5, Patz1, Pcolce, Pde8a, Pdgfra, Pdlim2, Pdlim4, Pecam1, Peds1, Pex5l, Pgcka1,
Pgm5, Phlda3, Phldb1, Pierce1, Piezo1, Piga, Pik3ap1, Pik3cg, Pik3r1, Pilra, Pim3, Pip4k2a, Pkn2, Pla1a, Plau, Pld4, Plek, Plekha1, Plekha2, Plekha4, Plekhb1, Plekhf2, Plekhg1, Plekhh1, Plekho1,
Plg, Pllp, Plod3, Plp1, Plxnb2, Plxnb3, Pmaip1, Pmel, Pnrc2, Podn, Podxl, Pon2, Pou3f3, Pou4f3, Ppard, Ppfibp1, Ppp1r14a, Ppp1r14d, Ppp3cc, Ppp4r1, Ppp4r3a, Prcp, Prex1, Mbp, Prkcq,
Prkd3, Prkx, Pros1, Prr18, Prr5l, Prss23, Psat1, Psrc1, Ptbp3, Ptgds, Ptgr3, Ptgs2, Ptma, Ptp4a1, Ptp4a2, Ptpn1, Ptpn14, Ptpn21, Ptpn6, Ptprc, Pttg1ip, Purb, Pxdc1, Pmp22, Pxn,
Qdpr, Qki, Rab31, Rab32, Rab3il1, Rab5c, Rab7b, Rad50, Raf1, Rap1a, Rap1b, Rasa3, Rasal3, Rasgrp3, Rassf2, Rassf3, Rb1, Rbfox1, Rbm20, Rbm3, Rbm7, Rcsd1, Rd3l, Reep3, Rela,
Relb, Rerg, Rgl3, Rgs1, Rgs5, Rhbdf1, Rhog, Rhoh, Rhou, Rhpn2, Rinl, Rlbp1, Rnase4, Rnf122, Rnf138, Rnf141, Rnf144a, Rnf43, Rnpepl1, Robo4, Rock1, Rom1, Rpe65, Rprm, Rras2,
Rrp8, Rtkn2, Rubcnl, Runx1, Ryk, S100a16, S100a6, S1pr5, Sall1, Sapcd2, Sbno2, Scamp2, Scel, Sec14l5, Sec61a1, Secisbp2l, Selenof, Selplg, Sema3d, Sema4d, Sema7a, Sla, Septin10, Septin2, Septin4,
Serinc3, Serinc5, Serp1, Serpind1, Sertad2, Sft2d2, Sfxn2, Sgcb, Sgk1, Sgpl1, Sh3bp2, Sh3bp4, Sh3d19, Sh3glb1, Sh3tc1, Shc4, Shisa8, Shkbp1, Shroom3, Sirt2, Slc11a1, Slc12a4, Slc12a8, Slc13a5, Slc15a2,
Slc15a3, Slc22a6, Slc26a1, Slc29a3, Slc2a9, Slc30a2, Slc31a2, Slc34a2, Slc35f6, Slc36a2, Slc38a3, Slc44a1, Slc71a2, Slc7a7, Lat2, Slco2a1, Slco2b1, Slco5a1, Slpi, Smc2, Smc4, Smim3, Smtn, Snx20, Snx22,
Snx33, Snx5, Socs3, Sorbs3, Xdh, Sox1, Sox10, Sox4, Sp1, Sp100, Spesp1, Spi1, Sppl2a, Spry1, Spry2, Spsb1, Srd5a3, Ss18, St14, St6gal1, Stab1, Stard13, Stard8, Stat3, Stat4,
Stat6, Sting1, Stk10, Stk17b, Stk40, Stra6, Sun2, Susd3, Susd5, Susd6, Syap1, Syk, Syngr2, Tab2, Tafa2, Tagap, Tagln2, Tax1bp3, Tbcel, Tbl1xr1, Tbxas1, Tcf7l2, Tcn2, Tdrd7, Tek,
Tent2, Tent5c, Tfcp2l1, Tfeb, Tgfb1, Tgfbr1, Tgfbr2, Thoc2, Thsd1, Ticam2, Timeless, Tirap, Tjp2, Tle3, Tln1, Tlr1, Tlr3, Tlr7, Tm4sf1, Tm7sf3, Tmbim1, Tmc6, Tmcc3, Tmco4, Tmem119,
Tmem123, Tmem125, Tmem167, Tmem176a, Tmem176b, Tmem268, Tmem278, Tmem63a, Tmem86a, Tmprss3, Tnfaip3, Tnfaip6, Tnfrsf10b, Tnfrsf13b, Tnfrsf19, Tnfrsf1a, Tnks2, Tnni1, Tnni2, Tnnt1, Tnrc18, Tns3, Tor1b, Lcp1, Tprn,
Traf3ip3, Traf4, Traf6, Tram2, Trem2, Treml2, Trh, Trib1, Trim25, Trim59, Trp53inp1, Trps1, Tshz1, Tsku, Tspan12, Tspan14, Tspan31, Tst, Ttc7, Ttyh2, Tut7, Twf1, Twsg1, Tyrobp, Uaca,
Ubald2, Ube2g1, Ubl3, Unc5b, Unc93b1, Ust, Vamp3, Vamp8, Vav1, Vcan, VENTX, Vps37b, Vrk2, Vsir, Vtn, Vwa3b, Vwf, Vxn, Was, Wasf2, Wbp1l, Wdfy4, Wipf1, Wipi1, Wnk1,
Wnt10a, Wscd1, Xpnpep1, Ybx3, Zbtb18, Zbtb7b, Zcchc24, Zeb2, Zfand5, Zfp24, Zfp281, Zfp366, Zfp703, Znfx1, Zranb1
